# Increased/decreased resistance to virus in Huh-7.5, Virus: SARS-CoV-2  (Severe acute respiratory syndrome coronavirus 2)|37ºC 0.25 MOI

Organism: Homo sapiens
Source: BioGRID ORCS
Library: SARS-CoV-2 interactome targeted library (CRISPRn, knockout, Cas9)
Format: Pool, positive and negative selection
Genes scored: 395
Analysis: MAGeCK-MLE
Study: Hoffmann HH (2020), PMID 33357464

KO of genes with a positive z-score show enriched sgRNA levels in the presence of SARS, suggesting loss of the gene confers resistance against viral-induced cell death|KO of genes with a negative z-score show depleted sgRNA levels in the presence of SARS, suggesting loss of the gene sensitizes cells to viral-induced cell death

Hits (42):
- RAB2A (RAB2A, member RAS oncogene family): Z-score 13.1
- SCAP (SREBF chaperone): Z-score 10.7
- HS2ST1 (heparan sulfate 2-O-sulfotransferase 1): Z-score 8.15
- RAB14 (RAB14, member RAS oncogene family): Z-score 6.56
- CSNK2B (casein kinase 2 beta): Z-score 5.62
- EMC1 (ER membrane protein complex subunit 1): Z-score 5.25
- RAB10 (RAB10, member RAS oncogene family): Z-score 4.78
- PRIM1 (DNA primase subunit 1): Z-score 3.22
- EIF4E2 (eukaryotic translation initiation factor 4E family member 2): Z-score 3.05
- CSDE1 (cold shock domain containing E1): Z-score 2.87
- DCAF7 (DDB1 and CUL4 associated factor 7): Z-score 2.84
- RHOA (ras homolog family member A): Z-score 2.78
- LARP7 (La ribonucleoprotein 7, transcriptional regulator): Z-score 2.33
- MEPCE (methylphosphate capping enzyme): Z-score 2.33
- TSLIG3A (tRNA splicing ligase complex subunit 3A): Z-score 2.18
- CSNK2A2 (casein kinase 2 alpha 2): Z-score 2.07
- NPC2 (NPC intracellular cholesterol transporter 2): Z-score 2.06
- GIGYF2 (GRB10 interacting GYF protein 2): Z-score 1.83
- GPAA1 (glycosylphosphatidylinositol anchor attachment 1): Z-score 1.8
- ZYG11B (zyg-11 family member B, cell cycle regulator): Z-score 1.68
- G3BP1 (G3BP stress granule assembly factor 1): Z-score 1.56
- TUBGCP2 (tubulin gamma complex component 2): Z-score 1.4
- RAE1 (ribonucleic acid export 1): Z-score 0.804
- ATP6V1A (ATPase H+ transporting V1 subunit A): Z-score -1.11
- COQ8B (coenzyme Q8B): Z-score -1.19
- ZC3H7A (zinc finger CCCH-type containing 7A): Z-score -1.41
- NUP214 (nucleoporin 214): Z-score -1.43
- ARF6 (ARF GTPase 6): Z-score -2.08
- MIB1 (MIB E3 ubiquitin protein ligase 1): Z-score -2.24
- TOMM70 (translocase of outer mitochondrial membrane 70): Z-score -2.36
- SLC30A9 (solute carrier family 30 member 9): Z-score -2.4
- PLEKHF2 (pleckstrin homology and FYVE domain containing 2): Z-score -2.66
- ECSIT (ECSIT signaling integrator): Z-score -3.04
- MRPS25 (mitochondrial ribosomal protein S25): Z-score -3.13
- CHMP2A (charged multivesicular body protein 2A): Z-score -3.16
- NDUFAF2 (NADH:ubiquinone oxidoreductase complex assembly factor 2): Z-score -3.55
- MRPS27 (mitochondrial ribosomal protein S27): Z-score -3.71
- CWC27 (CWC27 spliceosome associated cyclophilin): Z-score -3.9
- AP3B1 (adaptor related protein complex 3 subunit beta 1): Z-score -3.91
- MRPS5 (mitochondrial ribosomal protein S5): Z-score -4.02
- PITRM1 (pitrilysin metallopeptidase 1): Z-score -4.52
- NDUFB9 (NADH:ubiquinone oxidoreductase subunit B9): Z-score -5.83

Cells: Huh-7.5 (Huh-7 Cell)
Setup: Virus Exposure, 14 Days, Virus: SARS-CoV-2  (Severe acute respiratory syndrome coronavirus 2)|37ºC 0.25 MOI
Phenotype: response to virus
